Set: GSE239844 7 V 2 CRIZOTINIB HUMAN
Species: Homo sapiens
Database: Enrichr library RummaGEO DrugPerturbations 2025
Study: GSE239844
Set type: genes differentially expressed after treatment with a drug or compound
Resource: https://rummageo.com/

Up-regulated or higher (916):
ABCA3, ABCC10, ABHD17C, ABHD2, ABI1, ABLIM1, ACADSB, ACADVL, ACAP2, ACBD4, ACBD5, ACBD6, ACCS, ACOX1, ACP6, ACSF2, ACSF3, ACTG1, ACTN1, ADAM15, ADAM21, ADCK1, ADCY1, ADGRF1, ADPRH,
ADSS2, AFDN, AFMID, AFTPH, AGPAT3, AHCYL1, AIFM3, AK3, AK8, AKAP13, AKAP17A, AKR1E2, AKR7A2, AKTIP, ALCAM, ALDH4A1, ALDH5A1, ALDH7A1, ALDH9A1, ALOX5, AMBRA1, AMFR, AMIGO1, AMOTL1, ANKRD6,
ANO5, ANXA11, ANXA2R, ANXA9, AP2A2, AP3D1, APBA2, APBB1, APLNR, APOL3, AQP2, ARFGEF3, ARHGAP12, ARHGAP20, ARHGAP30, ARHGAP35, ARHGEF17, ARIH1, ARL8A, ARNT2, ARPIN-AP3S2, ARRB1, ARRB2, ARV1, ARX,
ASAH1, ASCC1, ASMTL, ASPNAT, ASTE1, ATF6B, ATG9B, ATL1, ATP13A4, ATP1A4, ATP1B4, ATP5PB, ATP6V1E1, ATP8B1, ATXN10, B2M, BAAT, BACH2, BAG1, BAIAP2, BAIAP3, BAK1, BBS2, BCAS1, BCAS4,
BCKDHA, BCKDHB, BCL2L13, BCR, BECN1, BEND7, BEX4, BKGD, BLACAT1, BMP8B, BPNT1, BRCC3, BRD1, BRD7, BRD9, BTBD1, BTN3A2, C14orf39, C19orf12, C19orf67, C1orf198, C5AR2, C6orf132, CAPN13, CAPRIN1,
CAPZA1, CARD16, CARMIL2, CASP7, CASP9, CBLN3, CCDC106, CCDC120, CCDC149, CCDC6, CCER2, CD2AP, CD2BP2, CD81, CD99, CDC34, CDK5RAP3, CDKL2, CDKN2A, CDKN2B, CDR2, CEACAM1, CELF2, CELSR2, CEP72,
CEP89, CERS4, CFAP90, CFDP1, CFLAR, CHKA, CHML, CHMP4C, CHMP5, CHORDC1, CIAO3, CIAPIN1, CLCN2, CLDN1, CLDN23, CLEC16A, CLIC2, CLPX, CNNM4, CNOT1, CNOT3, COASY, COG4, COG7, COL14A1,
COMMD2, COMMD7, COQ9, CORO1A, CPLX1, CPNE3, CPNE4, CPQ, CRAMP1, CRK, CRTC3, CRYZL1, CSDE1, CSK, CST5, CTC1, CTNNA1, CTTN, CTTNBP2NL, CYB561D1, CYB5R1, CYFIP1, CYFIP2, CYP2B6, CYSTM1,
DAPK2, DAPK3, DBT, DCAF12, DCUN1D1, DDB1, DDX3Y, DDX43, DDX52, DEF8, DENND2C, DENND2D, DGLUCY, DHCR7, DIP2A, DMRTA1, DNAH8, DNAJA2, DNAJB2, DNAJC13, DNAJC28, DNAJC7, DOP1B, DPP3, DRAM2,
DSTN, DTD1, DTX3L, DUOX2, DYNC2LI1, DYNLT1, ECD, ECHDC1, EDC3, EFCAB13, EFHC1, EFR3B, EHD4, EIF1AY, EIF3D, EIF4A2, EIF4E3, ELMO3, ELOF1, ELOVL7, EMP2, EMX1, ENDOD1, ENDOV, ENPP4,
EPB41, EPC1, EPHX2, EPHX4, EPS8L1, ERBB2, ERCC2, ERGIC1, ESAM, ESR1, EXOSC10, EYA4, F8A1, FAM120B, FAM174B, FAM219B, FBH1, FBLIM1, FBXO25, FBXO44, FBXO6, FCHO2, FCMR, FEM1B, FEZF2,
FGD2, FHL2, FIG4, FLII, FLNA, FNBP1L, FNBP4, FOXC2, FOXJ1, FURIN, FYTTD1, GAA, GAB2, GALK2, GALT, GAN, GAS2, GATD1, GBP1, GDAP2, GDPD3, GDPGP1, GGNBP2, GGTLC1, GK,
GK5, GLB1L2, GLIS2, GLUL, GLYAT, GLYR1, GNA15, GNAI3, GNPAT, GOLPH3L, GOSR1, GOT2, GPATCH3, GPHRA, GRIPAP1, GSE1, GSG1L, GSPT2, GSTM2, GSTT1, GTF2H2C_2, GTPBP1, GUCA1B, GUCY1A1, GZMM,
H2AC25, HACD2, HACD3, HADHB, HCN2, HDAC11, HDIP1, HEBP2, HENMT1, HIBCH, HID1, HINFP, HIPK1, HIPK3, HLA-A, HLA-DRB4, HLA-DRB5, HMGCL, HNF1B, HNF4G, HOMER2, HOXB2, HOXB7, HOXC9, HOXD4,
HP1BP3, HPX, IBA57, ICAM2, IDH1, IDH3A, IFT27, IGFALS, IGSF11, IGSF3, IL10RB, IL11RA, IL20RB, IL3RA, IL6R, ILK, ILRUN, INAVA, INPP4A, INTS14, INTS4, IRX2, IRX3, IRX5, ISG20,
ITSN2, IVD, JADE3, JRKL, JUP, KAT2A, KAT6A, KBTBD11, KCNB2, KCNN4, KCTD11, KCTD14, KCTD20, KDM1B, KDM2A, KDM5D, KHDC4, KIAA0930, KIAA1217, KIF6, KIFAP3, KLF13, KLHL25, KLHL36, KLHL9,
KLRG2, KMT2B, KPNA5, KRABD5, KRT16, KRT17, KRT19, KRT81, KRT83, L3MBTL3, LACTB2, LAMA4, LASP1NB, LBX2, LDAF1, LDAH, LENG8, LGALS9, LITAF, LMBRD1, LMTK1, LONP2, LRATD1, LRRC56, LRRC58,
LRRC8A, LRRK1, LSM14A, LTAP1, LTK, LXN, LY6G6C, LYPLA2, LYZ, MAGI3, MAN2A2, MAN2B1, MAN2C1, MARK1, MAT1A, MCCC1, MCF2L, MCOLN3, MCTP2, MEIS1, METTL27, MFN2, MFSD1, MGLL, MICU1,
MIEF2, MINAR1, MINDY1, MIPEP, MKRN3, MKS1, MLF1, MLLT10, MMUT, MNT, MOAP1, MORC2, MORF4L1, MOV10, MPG, MRPL45, MSL3B, MSLN, MTAP, MTHFR, MUC20, MVB12B, MVP, MYL11, MYL9,
MYO1D, MYO1E, MYO5C, MYO6, MYORG, N4BP1, NADSYN1, NALCN, NAV2, NAXD, NBEAL2, NBPF3, NCKAP1, NDFIP1, NECAP2, NEDD4L, NEK11, NFX1, NGRN, NIPAL2, NIPSNAP3A, NIT1, NLGN4Y, NLRC5, NLRP6,
NLRX1, NMNAT3, NPEPL1, NPHP3, NPIPB11, NPM2, NPRL2, NPTN, NR2F2, NRAS, NRXN3, NSMCE1, NTN4, NUDT16, NXF1, OAT, OAZ2, OAZ3, ODF2L, OOEP, OPTN, OR13A1, OR6B1, OSBPL11, OSBPL2,
OTUD5, OTX1, OVCH2, PACSIN2, PAFAH1B1, PAFAH2, PAH, PAN3, PANK2, PANK3, PARD6A, PARP14, PARP6, PARP9, PARVG, PAWR, PCCA, PCDHA4, PCSK9, PDLIM5, PDS5A, PDXDC1, PDXK, PELI3, PERP,
PEX11A, PEX11B, PHACTR2, PHF8, PHGDH, PHKA2, PHKB, PHLPP1, PHYH, PIAS1, PICALM, PIGQ, PIGZ, PIK3CA, PIK3R3, PITRM1, PKN2, PLAGL1, PLD2, PLEKHA4, PLEKHB1, PMP22, POLGARF, POLR2C, POLR3E,
POPDC2, POTEM, PPCS, PPFIBP2, PPIL2, PPIL6, PPP1R13L, PPP1R21, PPP2R1A, PPP2R3A, PPP2R5A, PRDM11, PRDM2, PRG2, PRKCZ, PRKX, PRMT2IP, PRPF38B, PRR15L, PRR32, PSEN2, PSENEN, PSG11, PSME3IP1, PTPN9,
PTPRB, PTPRH, PXYLP1, QKI, RAB11A, RAB18, RAB3GAP1, RAB40B, RAB5C, RAB9A, RABL2A, RABL2B, RANBP17, RAP1A, RAPGEF3, RAPSN, RASGRF1, RBBP6, RBL2, RBM47, RBMXL1, RCAN3, RCOR3, RDH13, RER1,
RGS10, RHOT1, RIGI, RIMBP3C, RIMKLA, RMND1, RMND5A, RNASE12, RNASEL, RND3, RNF14, RNF167, RNF169, RNF185, RNF19A, RNF212, RNF40, RPS4Y1, RPS6KA2, RSBN1, RSU1, RTL10, RUFY1, RXRB, S1PR2,
SARS1, SASH1, SC5D, SCAF8, SCAMP2, SCAPER, SCD5, SDCBP, SDCBP2, SDHC, SEC14L2, SEC14L5, SELENOP, SELENOS, SEMA4G, SENP6, SENP7, SEPHS2, SERAC1, SGSM2, SH3BGRL2, SH3BP4, SH3BP5L, SH3RF1, SH3RF3,
SH3YL1, SHANK2, SHOC2, SIAH1, SIAH2, SIKE1, SIMC1, SIRT1, SIRT2, SLAMF7, SLC12A8, SLC17A5, SLC20A2, SLC22A15, SLC25A23, SLC25A24, SLC25A6, SLC26A11, SLC29A3, SLC41A3, SLC44A2, SLC48A1, SLC49A4, SLC60A2, SLC71A1,
SLC9D1, SLFN12, SLK, SMAP1, SMARCE1, SMG5, SMG9, SMIM14, SNAP23, SNAPC3, SNED1, SNN, SNTB1, SNX1, SNX14, SNX18, SNX24, SNX4, SNX9, SORT1, SP100, SP140L, SPATA2L, SPG21, SPNS1,
SPON1, SPPL2A, SPPL2B, SPSB3, SQLE, SRSF12, SSH3, ST13, ST20-MTHFS, ST7L, STAU2, STIM1, STK24, STRIP1, STX5, STX7, STXBP3, SULT1A1, SULT1A3, SUPT5H, SVIL, SVOP, SYMPK, SYNM, TACC2,
TAGLN, TANC1, TARS3, TBC1D2, TBC1D22A, TBC1D2B, TBL1X, TBL1Y, TCF7L1, TET3, TFG, TGFBRAP1, THNSL2, THOC5, TLCD5, TLNRD1, TM2D3, TM9SF2, TMBIM1, TMC5, TMC6, TMC8, TMED3, TMEM126A, TMEM150A,
TMEM170B, TMEM186, TMEM217B, TMEM25, TMEM38A, TMEM40, TMEM41B, TMEM50B, TMEM62, TMEM65, TMSB4Y, TMTC4, TNFRSF25, TNS1, TOB1, TP53I11, TPCN2, TPPP, TRAF6, TRAM1, TRAPPC9, TRH, TRIM10, TRIM16, TRIM2,
TRIM21, TRIM3, TRIM33, TRIM5, TRIP4, TRPM4, TSEN34, TSG101, TSPAN1, TSPAN2, TSPYL1, TTC19, TTC23, TUBAL3, TUBG2, TUBGCP6, TUFM, TUFT1, TXNDC11, TXNRD3, TYK2, TYW2, UBA1, UBAP1, UBAP2,
UBAP2L, UBE2J1, UBE2Q1, UBE2Q2, UBFD1, UBIAD1, UBR2, UBTD2, UNC45A, UNC5A, UQCRC2, USP25, USP27X, USP3, USP43, USP44, USP54, USP9Y, UTRN, UTY, VGLL2, VILL, VPS26B, VPS26C, VPS35,
VPS35L, VPS52, VPS53, VPS8, VSTM5, VTCN1, VWA5A, WAC, WASHC1, WASHC5, WBP2NL, WDR3, WDR45, WDR55, WDR73, WDTC1, WHAMM, WNT10A, WWC3, XAF1, XKR3, YBX3, YIPF3, YY1, ZBED1,
ZBED4, ZBTB11, ZBTB3, ZBTB44, ZC3H7B, ZDBF2, ZDHHC11, ZDHHC21, ZFAND6, ZFC3H1, ZFHX2, ZFP62, ZFP92, ZFY, ZIM3, ZMYND11, ZMYND15, ZNF143, ZNF18, ZNF214, ZNF215, ZNF28, ZNF304, ZNF320, ZNF341,
ZNF354B, ZNF404, ZNF432, ZNF480, ZNF512, ZNF592, ZNF594, ZNF615, ZNF649, ZNF75A, ZNF761, ZNF765, ZNF766, ZNF774, ZNF816, ZNHIT6

Down-regulated or lower (787):
A1BG, A4GALT, ABCB7, ABCC9, ABITRAM, ACSL4, ACSM4, ACSS3, ACTR3B, ADAMTS1, ADAMTS10, ADAMTS14, ADAMTS15, ADAMTS17, ADAMTS3, ADNP2, AFG2A, AGA, AGMO, AK1, AK8, AKNA, ALDH1A1, ALG13, ALKAL1,
ALKBH3, ALKBH4, ALX4, ANGPTL2, ANKIB1, ANKMY2, ANKRD7, AOX1, AP1S1, APLN, APOBEC3D, APOOL, AQP3, ARFGAP1, ARFRP1, ARL11, ARL16, ARL4D, ARMCX5, ARMCX5-GPRASP2, ARMCX6, ARSK, ARTN, ASAH2B, ASB6,
ASPN, ATG10, ATG12, ATG4C, ATOH1, ATP6V1F, AVL9, AZGP1, BAIAP2L1, BAX, BAZ1B, BBIP1, BCAP29, BCHE, BCL2L10, BEST4, BET1, BEX2, BEX3, BMP4, BUD31, C12orf57, C1GALT1, C1orf115, C2CD4C,
C2orf72, C7orf25, C8orf74, C9orf78, CACNA2D1, CADM3, CALU, CAPN7, CAPZA2, CASD1, CASP2, CASTOR2, CBR1, CCDC126, CCDC25, CCDC71L, CCDC80, CCDC88A, CCN4, CCND2, CCZ1B, CD163L1, CD44, CDC25B, CDC42EP4,
CDH11, CDH24, CDK13, CEP41, CFAP20DC, CFAP299, CHRDL1, CHRFAM7A, CHST2, CILP2, CLDND2, CLEC11A, CLU, CMBL, CMKLR2, CNPY2, CNPY4, CNTNAP3, COA1, COL15A1, COL17A1, COL1A1, COL9A3, COPG2, COPS6,
COPZ2, COX20, CPNE1, CPOX, CRISPLD2, CSGALNACT1, CSPG5, CSRNP3, CSTF2, CTSB, CUL1, CUL4B, CXCR2, CYB5D1, CYP24A1, CYP27A1, CYP2C8, DAGLB, DAW1, DCAKD, DDX18, DEMA1, DENND5B, DGAT2, DIAPH2,
DIMT1, DIXDC1, DNAJB5, DNAJC2, DNAJC25, DNM1, DOCK11, DOCK2, DOK6, DPCD, DPM2, DRC11, DSEL, DSPP, DTX2, DTX3, DUS4L, DUS4L-BCAP29, DZIP1, EBLN1, ECI2, EFEMP1, EFHC2, EGLN3, EGR4,
ELAVL2, ELOVL4, EMP3, ENO2, ENOX2, ENPP1, ENPP2, ENTR1, EOLA2, EPHB4, ERAP2, ERC2, ERLIN1, ERP44, ETAA1, ETF1, ETFB, ETV1, F8A2, F8A3, FAM171A1, FAM199X, FAM216A, FAM3A, FAR2,
FBLN7, FBXL18, FBXL7, FBXO17, FBXO27, FBXW2, FGF5, FGFR1, FGFR1OP2, FIBCD1, FKBP15, FKBP1B, FKBP9, FLNC, FMNL2, FNDC4, FOXF1, FOXK1, FRMPD3, FSTL5, FUNDC2, FXN, FYN, G0S2, GAL3ST1,
GARS1, GASK1B, GATA3, GATAD1, GCC1, GCLC, GLI3, GLIPR2, GLMN, GLT8D2, GLYCTK, GMNN, GNA12, GNAI1, GNB4, GNB5, GNG4, GNPDA2, GOLGA2, GOLGA8G, GPAM, GPR150, GPR158, GPR162, GPRASP2,
GPX7, GPX8, GRAMD1B, GRIN3A, GSC, GSDME, GSTM1, GSTO1, GSTT2, GSTT2B, GTF2H2C, GTF2I, GTPBP10, HACD4, HDAC8, HERPUD2, HES7, HHIPL2, HILPDA, HIP1, HIPK2, HLA-DRB3, HLX, HNRNPC, HNRNPH2,
HOXA2, HOXA3, HPCAL4, HSPA4L, HUS1, HYCC1, IFNW1, IFRD1, IFT20, IFT22, IFT56, IGFBP6, IGLON5, IL13RA2, IL20RA, ILDR2, INSR, INTS10, INTS15, IPO11, IPPK, ISM2, ISYNA1, JAK3, KBTBD2,
KBTBD8, KCNC3, KCND2, KCNIP3, KCNJ8, KCNK2, KCTD6, KDELR2, KIAA1143, KIAA1549, KIF12, KLHDC10, KLHL7, KLK10, KRIT1, KRTAP11-1, LAMB1, LAMP2, LANCL2, LANCL3, LARP6, LAS1L, LCORL, LEF1, LHFPL6,
LIMK1, LMBR1, LPL, LPO, LRWD1, LTF, LUC7L2, MAGEB17, MAGEC2, MAGED4, MAP7D3, MAPKAP1, MAPRE2, MARS1, MATN2, MBLAC2, MCAM, MEIOB, MEIOSIN, MEPCE, METTL4, MFF, MICALL2, MIMS1, MINDY4,
MIS18BP1, MKLN1, MMP24, MOGS, MOXD1, MPDU1, MPHOSPH9, MRAP2, MRGBP, MRPL32, MRPS2, MRPS24, MRPS33, MRS2, MSH3, MSRB1, MT1E, MT1M, MTG2, MTIF2, MTMR9, MTPN, MTURN, MUC3B, MYEF2,
MYH10, MYL6B, MYLK, MYO18B, MYOM2, NAA35, NACAD, NADK2, NAP1L2, NAPG, NAT8, NELFCD, NEUROD2, NKD2, NLGN1, NLRP1, NLRP2, NLRP4, NOG, NONO, NPRL3, NPY1R, NQO2, NSUN4, NTMT1,
NUDT2, NUDT4, NXT2, ODF2, OLFML2B, OPN3, ORAI2, ORC5, OSBPL3, OSBPL6, OXSM, PABIR2, PABPC4, PAPSS2, PBDC1, PBX3, PCDH18, PCDHA12, PCDHB16, PCDHB2, PCDHB3, PCDHGB5, PCK1, PCSK1N, PDCL,
PDCL2, PDE1C, PDE4B, PDGFD, PDZD11, PEPD, PFKM, PFN2, PGBD1, PGCKA1, PGK1, PGM1, PHKA1, PHLDA1, PHPT1, PHTF2, PIP4K2A, PJA1, PKP1, PLA2G12A, PLCB4, PLCL2, PLEKHG3, PLOD3, PMEL,
PMPCA, PMS2, PNPLA8, PODXL2, POLR1F, POLR2J3, POM121, POM121C, POP5, POT1, PPP1R3E, PPP1R3G, PPP4R4, PPP6C, PPWD1, PRICKLE1, PRKAG2, PROB1, PRPS1L1, PRR16, PRR3, PRRX2, PRSS51, PRTFDC1, PSMB7,
PSMD10, PSPH, PTCD1, PTGER2, PTGES2, PTGFR, PTGR1, PTPN1, PTPN2, PURB, QNG1, QPCT, RAB3B, RAB5IF, RABGEF1, RAMP2, RASA4, RASD2, RBM28, RBM48, RELL1, RELT, RFTN1, RFX8, RGN,
RGPD2, RGS20, RHBDL3, RIMKLB, RINT1, RNASE1, RNF180, RNF216, RNF32, ROBO3, RORA, RP9, RPH3AL, RPL7A, RPL9, RPP14, RPS4X, RPS6KA6, RSBN1L, RTL5, RXYLT1, S1PR5, SDC3, SEC61G, SEMA5A,
SENP1, SERP2, SERPINB6, SETBP1, SFMBT1, SFMBT2, SGPP1, SH2D3C, SH3BGRL, SH3GL2, SHH, SHISAL1, SKAP2, SLC16A2, SLC17A9, SLC25A13, SLC25A46, SLC35G1, SLC37A2, SLC38A5, SLC39A12, SLC43A3, SLC45A1, SLC45A3, SLC4A4,
SLC71A2, SLC7A2, SLC9A7, SLCO1B1, SLCO1B3, SLF1, SLF2, SMARCA1, SMIM20, SMIM30, SMN2, SMUG1, SMURF1, SNAI2, SNAPC1, SNAPC4, SND1, SNX12, SNX13, SOAT2, SOD3, SPARC, SPDYE16, SPHK1, SPMAP2L,
SPRR2G, SRGAP2B, SRGAP2C, SRPK2, SSC4D, SSPN, STAC, STAMBPL1, STARD3NL, STEAP1, STMN3, STMP1, STRIP2, SUGCT, SUMF2, SUN3, SURF2, SUSD1, SV2A, SWI5, SYN2, SYNGAP1, SYT3, TAF6, TAF9B,
TAGLN3, TASOR, TAX1BP1, TBC1D5, TBC1D8B, TBL2, TBX2, TBXAS1, TCAF1, TCEAL8, TCEAL9, TCERG1L, TCIM, TEAD4, TEX15, THAP5, THG1L, TIMP3, TLE1, TLL1, TMED1, TMED4, TMEM100, TMEM120B, TMEM168,
TMEM171, TMEM208, TMEM209, TMEM220, TMEM237, TMEM248, TMEM250, TMEM38B, TMEM39B, TMEM60, TMSB15C, TNFRSF6B, TNPO2, TNPO3, TNRC18, TNRC6C, TOR1A, TOR1B, TPI1, TPST1, TRAPPC1, TRAPPC14, TRERF1, TRIM24, TRIM6-TRIM34,
TRIM74, TRMT2B, TRMT5, TRPC5OS, TRRAP, TSC22D1, TTF1, TTYH2, TUSC3, TWF1, TWIST2, TWSG1, TXLNA, TYW1, UACA, UBE2D4, UBE2E3, UCK1, UGT8, ULBP1, UMAD1, UPP1, UPRT, URGCP, VGLL3,
VHL, VIM, VOPP1, VSIG10, VSIG10L, VTI1B, WASF3, WDR54, WDR6, WIPF1, WIPI2, XIAP, XPOT, YAE1, YIPF6, YKT6, YWHAG, ZBED2, ZBED8L, ZBTB35, ZC3HAV1L, ZC3HC1, ZC4H2, ZCCHC17, ZCCHC18,
ZDHHC14, ZDHHC22, ZDHHC4, ZFAND2A, ZFP28, ZKSCAN5, ZMYM1, ZNF10, ZNF107, ZNF12, ZNF136, ZNF14, ZNF140, ZNF141, ZNF175, ZNF197, ZNF200, ZNF229, ZNF253, ZNF256, ZNF26, ZNF268, ZNF277, ZNF280C, ZNF3,
ZNF300, ZNF329, ZNF334, ZNF347, ZNF365, ZNF415, ZNF418, ZNF420, ZNF429, ZNF43, ZNF433, ZNF439, ZNF440, ZNF441, ZNF442, ZNF443, ZNF467, ZNF470, ZNF470-DT, ZNF493, ZNF506, ZNF518B, ZNF555, ZNF559, ZNF562,
ZNF563, ZNF569, ZNF57, ZNF570, ZNF572, ZNF585A, ZNF587B, ZNF595, ZNF610, ZNF625, ZNF626, ZNF655, ZNF680, ZNF682, ZNF69, ZNF699, ZNF7, ZNF700, ZNF709, ZNF711, ZNF717, ZNF727, ZNF737, ZNF746, ZNF77,
ZNF775, ZNF786, ZNF799, ZNF8, ZNF800, ZNF823, ZNF83, ZNF875, ZNF90, ZNHIT1, ZSCAN18, ZSCAN22
